Torsemide-110 mg/kg in Corn Oil-Rat-Liver-3d
Rattus norvegicus, Enrichr library DrugMatrix

Set type: genes differentially expressed in rat or human cells and tissues after a compound
Resource: https://ntp.niehs.nih.gov/drugmatrix/

Up-regulated or higher (305):
Pdia5, Tmem97, Stat2, Fcna, Mbl1, Pah, Ndufa5, Pold4, Mat1a, Tyrobp, Alad, Ftcd, Cdc42, Naxe, Furin, Amacr, Ttn, Pbld1, Alb, Pck1, Apoa5, Sar1b, Degs1, Serpind1, Atp1b1,
Psmb10, Mrps24, Serpina3c, Igfbp2, Pkig, Ube2v2, Haao, Emc3, Churc1, Cox14, Psmb7, Mcee, Cideb, Adi1, Bri3, Dio1, Ube2b, Lamp1, Cyp2c6, Gstt3, Fam98a, Slc6a13, Clk4, Npc2, Apoa2,
Gsr, Pmvk, LOC685548, Lamtor1, Clu, Dmac1, H1f0, Eif2s1, Aldh3a2, G6pc1, Lrp11, Atp5f1d, Myo5b, LOC679725, Psme1, Psma6, Fmo5, Prdx4, C18h18orf32, Fahd2a, Psmd3, Cox19, Manba, C5h1orf210, Hacl1,
SULT1C1, Hspa8, Scp2, Mrpl15, Uso1, Selenof, Hsd17b2, Msrb1, Prkd3, Wbp2, Cd302, Abcb11, Txn1, Ubqln1, Acsl4, Cyb5a, LOC120101643, Pttg1ip, Stac3, Copb2, Cyp2c11, Trir, Atp6v0b, Serp1, Cd14,
Acadvl, Spp2, Serpina3n, Slco2b1, RGD1565157, Map2k5, Pemt, Vps25, Fabp7, Orm1, Higd2a, Iah1, Akr1a1, RGD1564906, Ugt2b15, Glyatl2, Yipf1, Cpb2, Ttc1, Msmo1, Slc25a33, Plg, Eif5, Tmem223, Macrod1,
Tat, Slc22a1, Psmc1, Acox2, Jade1, Unc50, Tuba1b, Pigr, Lrpap1, Ywhah, Ubl4a, Enpp2, Cpt1a, Hprt1, Cyp7a1, Tst, Mrpl41, Slc66a2, Upb1, Tmem256, Cdh17, Fads1, Mrpl17, Xylb, Tprg1l,
Nr0b2, Slc27a2, Cisd1, Bckdhb, Erp29, Lsr, Pxmp4, Grpel1, Shfl, Lrp1, Tmem176a, Gadd45a, Gstp1, Serping1, Mat2b, Fcgrt, Cyp2a2, Col18a1, Cox7a2l, Hspb8, Akr1d1, Lcat, Cops4, Dhrs1, Ugdh,
Nipsnap1, Sdf2l1, Tbca, Acadm, Apoe, Mpc1, Pef1, Yipf5, Bsg, Uox, Smim14, Arf5, Hpn, Gc, Gadd45gip1, Hspe1, Cops9, Nedd8, Tmem50a, Rab29, Tmt1a, Polr2i, Pc, Ndufb8, Rpl39,
RT1-Da, Psmb3, Fmo1, Dram2, Uqcc2, C1qa, Sult1e1, Rpl6, Kynu, Srsf5, Wfdc2, Pmpca, Tspan12, Sec11a, Pfdn5, Psmd13, Mrps25, Herpud1, Guk1, Ahcy, Slc22a7, C17h6orf62-ps1, Urah, Txndc15, Cpq,
Cyp2c22, Sub1, Rnls, Ak3, Comt, Farsb, Yrdc, Klkb1, Ndufs7, Mrpl16, Gsta3, Nr1h4, Egfr, Ephx2, Ccl6, Cp, Slc38a3, Rpl12, Depp1, C4bpa, Shmt2, Txnip, Dnajc15, Inmt, Psmc2,
Baat, Ppp1cc, Rps10, Stbd1, Mvk, C1qc, Creg1, Vps29, Slc2a2, Hoga1, Rab11a, Selenbp1, Slc10a1, Gnmt, Mrps7, Khk, Rarres2, Abhd14b, Hadh, Ccs, Fkbp1a, Ppa1, Htra1, Rps15, Btf3,
Serpina10, Cstb, Sc5d, Trappc6a, Trappc5, Uxt, Dnase1l3, Timm13, Cyp2e1, Sds, Dcxr, Apcs, Gsta2, Mtarc1, Pfkfb1, Puf60, Tmem14c, Grhpr, Cdo1, C5h1orf50, Hao2, Babam2, Lgals3bp, Golga7, Ndufb11,
Nfe2l2, HSD3B, Rdh11, Selenop, Trap1

Down-regulated or lower (295):
Aadat, Acaa2, Acads, Acat1, Acly, Acsl1, Acta2, Adh1c, Adhfe1, Adora3, Adsl, Adtrp, Auh, Agt, Ak2, Akap17a, Akap4, Akr1c14, Akr7a3, Aldh6a1, Amfr, Ang, Ankrd13c, Aox1, Apoa1,
Apoc1, As3mt, Asic3, Atp5f1a, Atp5f1c, Atp5mc1, Atp5mc3, Atp5mf, Atp5pb, Atp5po, Atp6v1c1, Atp6v1f, Avpr1a, Azgp1, Bach1, Banf1, Bkgd, Bola1, C10h5orf15, C1qbp, C2, C3, C4bpb, C9, Ca3,
Calm2, Canx, Capn15, Ccdc80, Cdc50a, Cdip1, Cfi, Cfl1, Chchd3, Chdh, Chpt1, Clta, Cltc, Cox5a, Cox7b, Crat, Crot, Cyp1a2, Cyp3a18, Cyp3a23-3a1, Cyp4f6, Cyp51, Dapk1, Ddx21, Dgat2,
Dnajc3, Dpys, Dstn, Dus1l, Dusp2, Ebpl, Ece1, Eci3, Eef1b2, Eef1g, Eef2, Ehhadh, Eif3h, Enpp3, Ephx1, Esd, Etfb, F5, Faap24, Fabp1, Fah, Fam120a, Fam162a, Fbp1, Fbxw5,
Fetub, Fgb, Fh, Fth1, Fyttd1, G0s2, Gabarap, Gbe1, Gckr, Ghdc, Gk, Glod4, Glod5, Glul, Gnpnat1, Gstm1, Hibadh, Hmg20b, Hmga2, Hmgb1, Hmgn1, Hnrnpm, Hp, Hrg, Hsbp1,
Hsd17b10, Hsd17b12, Hsd17b6, Hspa5, Hypk, Ibsp, Icam1, Id2, Inhbe, Insig2, Irak1, Itgb1, Itih3, Kank1, Kdelr2, Krcc1, Ldha, Ldhal1, Lipc, LOC120102456, Lrpprc, Lypla1, Man1a1, Manf, Mdh2,
Mgat3, Mgst1, Mif, Mlycd, Mrpl18, Mrpl27, Mrps28, Mrps35, Mtarc2, Mtx2, Mxd4, Napa, Ndfip1, Ndufa3, Ndufb7, Ndufs2, Ndufs6, Ndufv2, Ninj1, Nlgn2, Nme2, Nop10, Notch2, Nptxr, Nrep,
Nsdhl, Ntmt1, Os9, Osbpl9, Osgin1, P4hb, Pabir1, Pacc1, Paics, Park7, Pcbp1, Pdcd6ip, Pdia3, Pecr, Perp, Pgam1, Pgap6, Pgk1, Phb2, Pon1, Pon2, Popdc2, Ppcs, Ppp1r3c, Ppp4r3a,
Prdx1, Prelid1, Prph, Psmb4, Psmd4, Ptcd3, Ptpn11, Pts, Pxmp2, Pyroxd2, Rab5if, Rack1, Rad23b, Ran, Rbbp7, Rbis, Rbm8a, Rbp1, Reep6, Retsat, Rfk, RGD1561181, Rida, Rnase4, Rnaset2,
Rnf130, Rpl10, Rpl10a, Rpl23, Rpl29, Rpl32, Rpl35a, Rps11, Rps17, Rps19, Rps20, Rps3a, Rps5, Rps7-ps20, Rps8, Rpsa, Rrp7a, Sarnp, Sdhd, Serpina3m, Sert1, Slc25a20, Smad5, Smpd1, Smpdl3a,
Snrpel1, Sod1, Son, Sparc, Srd5a1, Srsf11, Ssr3, Stard10, Stmn1, Sult1a1, Sult2a1, Sumo3, Sypl1, Syvn1, Tfrc, Tgoln2, Thnsl2, Tm4sf4, Tm9sf2, Tmbim6, Tmed2, Tmed9, Tmem135, Tmem150a, Tmem205,
Tmem248, Tpt1, Tspan31, Tubb4b, Ube2g2, Ugp2, Unc5a, Uqcrh, Use1, Usp14, Vdac3, Vegfa, Vmp1, Vps51, Wbp1l, Ybx1, Ybx3, Zc3h15-ps3, Zfp36l1, Zfp638
